Organism: Homo sapiens
Source: Harmonizome dataset LINCS L1000 CMAP Chemical Perturbation Consensus Signatures
Set type: small molecule perturbation
Association: gene-small molecule associations by differential expression of gene following small molecule perturbation
Measurement: gene expression by L1000 assay

Decreased expression (3):
NFKBIB, SHC1, PUF60

Gene set: JMV-431
